Gene set: CPC015 PHH 24H-cgk 733-10.0
Species: Homo sapiens
Database: Enrichr library LINCS L1000 Chem Pert
Set type: genes differentially expressed after treatment with a drug or compound
Resource: https://clue.io/

Up-regulated or higher (39):
- ADARB1 (adenosine deaminase RNA specific B1)
- AFF1 (ALF transcription elongation factor 1)
- AKAP8 (A-kinase anchoring protein 8)
- ATF1 (activating transcription factor 1)
- ATP13A1 (ATPase 13A1)
- BEX4 (brain expressed X-linked 4)
- BNIP3 (BCL2 interacting protein 3)
- CD4 (CD4 molecule)
- CES2 (carboxylesterase 2)
- CHM (CHM Rab escort protein)
- CNMD (chondromodulin)
- CXXC1 (CXXC finger protein 1)
- DCAF11 (DDB1 and CUL4 associated factor 11)
- DLD (dihydrolipoamide dehydrogenase)
- DUSP1 (dual specificity phosphatase 1)
- FUT9 (fucosyltransferase 9)
- GNAT1 (G protein subunit alpha transducin 1)
- GRM5 (glutamate metabotropic receptor 5)
- HMOX1 (heme oxygenase 1)
- HNRNPH3 (heterogeneous nuclear ribonucleoprotein H3)
- HYAL4 (hyaluronidase 4)
- IRS4 (insulin receptor substrate 4)
- ITSN2 (intersectin 2)
- L1CAM (L1 cell adhesion molecule)
- MAP2K2 (mitogen-activated protein kinase kinase 2)
- MEIS3P1 (Meis homeobox 3 pseudogene 1)
- MT1G (metallothionein 1G)
- MTMR7 (myotubularin related protein 7)
- NBR1 (NBR1 autophagy cargo receptor)
- NCKAP1 (NCK associated protein 1)
- NCR3 (natural cytotoxicity triggering receptor 3)
- NPR2 (natriuretic peptide receptor 2)
- PLA2G15 (phospholipase A2 group XV)
- PLEKHH3 (pleckstrin homology, MyTH4 and FERM domain containing H3)
- PPIA (peptidylprolyl isomerase A)
- PRNP (prion protein (Kanno blood group))
- QKI (QKI, KH domain containing RNA binding)
- ULBP1 (UL16 binding protein 1)
- YTHDF2 (YTH N6-methyladenosine RNA binding protein F2)

Down-regulated or lower (59):
ERG, DUSP7, DNAH3, HLTF, C6orf62, CD8B, SBSPON, APOOL, IGHM, GABRA4, ATXN7L1, CIAO3, APEH, CRB1, IFNA2, RAD9A, CREB3L1, ASH1L, KCND3, GHITM, C1orf54, HESX1, ARIH2, ABCA8, ELF5,
CASQ2, IKBKE, CYB561, APBB2, PPP2R3C, MBNL2, STAT5B, TMEM267, KLC2, ASB9, ZDHHC6, GUF1, GPAA1, BLOC1S1, DUT, ASGR2, CD55, BRCA2, ARTN, CPNE6, GNPDA1, ADAM3A, EXOC2, CLCNKB, CLSTN1,
MRPS16, HLF, BLNK, ADD3, SGF29, BZW2, BAZ2A, ABHD2, APOC4
